Organism: Homo sapiens
Source: Enrichr library Sciplex Drug Perturbation Signatures 2025
Set type: genes differentially expressed after treatment with a drug or compound
Resource: https://jaspar.elixir.no/

Up-regulated or higher (499):
AAMDC, ABCA8, ABCB10, ABHD5, ABI1, ABO, ACBD3, ACSM3, ACTR3C, ACYP2, ADAMTS6, ADAMTSL4, ADARB1, ADD1, ADD2, ADD3, AFF1, AGO3, AGPAT4, AHCYL2, ALAS2, ANAPC16, ANK1, ANK3, ANKIB1,
ANKRD13C, ANKRD17, ANXA4, APOLD1, APPBP2, ARHGAP28, ARHGAP5, ARID1B, ARID3A, ARID4B, ARRB1, ASAH1, ASH1L, ASH2L, ASPM, ASXL2, ATAD2B, ATF5, ATF7IP2, ATG4A, ATG7, ATM, ATOSA, ATP11B, ATP8B1,
ATPAF1, ATXN7L1, BABAM2, BACH2, BAZ2B, BCAS3, BCL7B, BCR, BLVRB, BOD1L1, BPTF, BSDC1, BSG, CA8, CAB39, CAMKMT, CASTOR2, CBFA2T2, CCDC136, CCDC66, CDC25C, CDC27, CDC73, CDH12, CDK19,
CDKAL1, CDR2, CEP170, CEP350, CHPT1, CKAP5, CLASP1, CLCN3, CLEC16A, CLIC4, CNOT10, COL25A1, COL4A5, COMMD1, CPEB1, CPED1, CPQ, CR1L, CRBN, CREB1, CRPPA, CRTC1, CTBP2, CTNNBIP1, CTSB,
CTSD, CUL1, CUX1, CYBRD1, CYP3A5, CYRIB, DBF4, DCAF6, DCBLD2, DCUN1D1, DDI2, DENND1B, DENND4A, DENND4C, DGCR2, DGLUCY, DHDDS, DHRS3, DHTKD1, DMD, DMWD, DMXL1, DMXL2, DNAAF9, DNAJB14,
DNAJC6, DOCK9, DSTYK, EEF2K, EEIG2, EFCAB12, EIF2AK1, ELF2, ENSA, EPB41, EPC1, EPRS1, ERC1, ERMAP, ESPN, ESS2, ESYT2, ETFA, EXT1, EXT2, FAM117A, FAM193A, FAT1, FAU, FAXDC2,
FBXL17, FBXL20, FBXO11, FBXW2, FGD6, FGF13, FHIT, FLOT2, FOXP1, FRMD4A, FRS2, FRYL, FYN, GAB3, GABPB2, GALNT10, GALNT2, GALNT6, GDNF, GLB1, GLCE, GLYAT, GOLGA4, GOLGB1, GOLIM4,
GOLPH3L, GOSR1, GPCPD1, GRAMD1A, GRIK1, GYPB, GYPE, H2AC6, HAGH, HBA1, HBE1, HBG1, HBG2, HBZ, HECTD4, HELZ, HERC1, HERC2, HERC4, HIBADH, HIP1, HIRA, HMBS, HNRNPUL1, HOMER2,
HS3ST3A1, HSDL2, ICA1, IGSF1, IL1R1, INO80, INO80D, IREB2, JAK2, KANSL3, KAT2B, KCNH5, KCNT2, KDM2A, KDM2B, KDM5A, KEL, KIAA0319L, KIF2C, KIF4A, KIT, KLHL2, KLHL22, KLHL24, KYNU,
LARP1, LDAH, LEPROT, LGALS12, LGR4, LMO2, LRBA, LRRC7, LTBP1, MACO1, MAML2, MARCHF7, MARK2, MARK3, MBD4, MCEE, MECR, METTL15, MIB1, MICAL2, MICAL3, MICU1, MINDY2, MLXIPL, MMAB,
MMP12, MOB1B, MOGAT3, MON2, MRPL13, MTBP, MTHFR, MYL4, MYO18A, MYO1D, N4BP2, N4BP2L2, NABP1, NAPEPLD, NBAS, NCAPG2, NCOA1, NCOA2, NCOA4, NDUFA5, NEB, NEBL, NEK1, NEK7, NFATC2,
NIPBL, NLK, NLRP1, NPL, NPRL3, NRDC, NRIP1, NSD2, NSMCE2, ORAI2, OS9, OSBPL6, PABIR3, PACS1, PAPPA, PCMTD1, PDE3B, PDSS2, PDXK, PHACTR4, PHF12, PHF21A, PIAS1, PICALM, PIEZO1,
PIF1, PIGU, PIK3CA, PIKFYVE, PIP4K2A, PKLR, PLA2G12A, PLAGL1, PLCB1, PLD3, PLEKHA2, PNPLA8, POGZ, PPM1D, PPP1R12A, PPP1R12B, PPP1R21, PPP2R5C, PRAME, PRELID2, PRKACB, PRKAR2A, PRKN, PRKRA, PRPSAP1,
PSMB1, PTEN, PTH2R, PTPN4, PTPRJ, PUM2, QRICH1, RAB3GAP1, RABGAP1L, RACGAP1, RAPGEF2, RBL1, RC3H1, RELN, REV1, REV3L, RFX7, RHAG, RHBDD1, RHCE, RNASE1, RNF138, RNF168, RNF170, RNF19A,
RNF214, ROBO2, RORA, RPAP2, RPL37, RPP38, RPRD1A, RPS11, RPS2, RPS6KC1, RPS9, RRBP1, RSRP1, SCAI, SCAND3, SCLT1, SEC24D, SEC31A, SETD5, SFMBT2, SGIP1, SHLD1, SIK2, SIRAL2, SIRT2,
SLC12A9, SLC13A3, SLC22A23, SLC25A37, SLC25A42, SLC27A2, SLC2A1, SLC30A9, SLC35E1, SLC38A6, SLC39A9, SLC44A5, SLC6A4, SLC7A11, SLCO1A2, SMG5, SMIM8, SNAP29, SNX13, SORD, SOS1, SP6, SPATS2, SPECC1, SPG11,
SPTA1, SQSTM1, SREBF2, SRGAP2C, SRPK2, SSBP3, SSH1, SSX2IP, ST3GAL2, ST3GAL3, ST8SIA6, STIM1, STK10, STK24, STK38, STX12, SULF2, SUMF1, SYCP2L, SZT2, TAC4, TAL1, TANC2, TANGO2, TATDN3,
TBC1D23, TBC1D5, TBCK, TCF12, TCF7L2, TENM1, TESC, TET1, TFDP2, TFR2, TIAM2, TLK2, TLN1, TMEM131L, TMEM135, TMEM14C, TMEM164, TMEM245, TMEM263, TMEM267, TMEM63B, TNPO3, TNRC6B, TRA2A, TRIM33,
TRIM56, TRIP12, TSG101, TTC3, TXNIP, UBE2R2, UBN1, UBN2, UBR1, UBTF, UNK, UPF2, USP15, USP34, USP47, USP9X, VEZT, VPS13D, VPS53, WASF2, WASHC2C, WDFY2, WDR70, WDSUB1, WSB1,
WWOX, XRN1, YIPF5, YPEL1, ZBTB35, ZBTB38, ZBTB44, ZC3HAV1, ZDHHC17, ZEB2, ZFC3H1, ZFPM1, ZKSCAN1, ZNF195, ZNF346, ZNF394, ZNF431, ZNF445, ZNF518A, ZNF586, ZNF609, ZNF652, ZNF804B, ZNF846

Down-regulated or lower (500):
TRIM24, CEP57L1, DNAJC1, TCERG1, SND1, CBFA2T3, DDX56, TGOLN2, BMP2K, SLC35F2, TBL1XR1, TGFB1, PCDH9, MAPK1, ZZZ3, UBR2, KRT18, RTN3, MAP4K5, TNKS2, ESRRB, SPIDR, VPS13B, ESF1, TAF3,
PRRC2C, POT1, SIPA1L1, P4HA1, CNKSR3, NUDT3, HM13, HNRNPU, UTP6, CTNNA1, CERS6, BLTP3A, VCL, PFKP, SMG7, NAA25, CARD11, MAPKAP1, LAPTM4B, BRCA1, CFAP161, BZW2, PCSK6, NCAM2, HPS5,
PKM, TMEM209, P4HB, SRMS, PRKCB, CHD7, YME1L1, ERGIC1, ATP2B1, KLF6, TFDP1, AGAP1, MDN1, DHX34, VCP, SMARCA4, GPC5, ANP32B, TNIK, STRBP, XPO5, PRKCA, LDHB, RNGTT, EIF5AL1,
COG8, FOXK1, PUS7, SCN9A, P2RX1, SCFD2, DNA2, PTPN12, MTFR1, PSMD14, GABRE, ARHGAP21, ARPC5L, MARCHF3, ADAMTS14, CCT5, ILRUN, DLK1, PDS5A, LRP12, VKORC1L1, OSBPL3, UBE2L3, TXLNG, GATAD2A,
HS2ST1, SMAP2, DCHS2, RNPS1, DNAJC7, NFAT5, POTEF, CHD4, CCDC137, PTPRR, ERBIN, ABL2, SETX, AIG1, LSG1, KATNBL1, OSBPL9, SLC5A3, SPTBN1, SLC30A7, GNAQ, SAMD4A, ENO1, HSPD1, CMIP,
RLF, MYB, TMC6, SUSD1, SORT1, MED27, NGLY1, GLUL, MEIS2, CNTNAP2, NFATC3, KDM4B, XXYLT1, SLC6A6, SLC16A1, AK1, ACOD1, FAM13A, KIF2A, RHBDD2, EXOC3L2, SAE1, SPRED2, SLC71A2, AKAP11,
REPS1, CPEB4, LSM14A, MOB3A, AFG2A, PEX14, PDZD8, CDK6, CPPED1, EXOC6, COMMD10, LARP4B, SLC2A3, RRP36, LOC112694756, VIM, MBNL1, CEP85L, STXBP5, PRKAR2B, MAP3K14, EEA1, HSP90B1, BAZ1A, TM9SF4,
DSG2, LRPPRC, ABHD2, SRP72, UBE3D, PDCD11, FAF1, CCM2, CTPS1, ECPAS, JMJD1C, STAU2, ASPH, POFUT4, NR6A1, RBMX, DPM1, ATP5F1B, DAPK1, PPP6R2, MAP4, PLEC, GMDS, ZMYND8, ELAPOR2,
RAD23B, SATB2, PRKRIP1, NAV1, SPIRE1, LIMS1, TPI1, CAVIN1, BLTP2, SORCS1, PLCL1, SUSD6, RAPGEF1, NUFIP2, ATP11C, SUPT3H, CAPZA1, TBL1X, CD151, UBE2N, RNF24, POLE, ATP2A2, LIN28B, GCLM,
ZFPM2, CTSH, MTX2, MACF1, RCC1, UBR4, EDARADD, MUSK, NAA15, STON2, ESYT1, PLIN4, RNF149, SLC20A2, NR2F2, MRRF, HMGA1, MAP2K1, RUNX1, MYO3B, MSN, RPL27, BTBD9, ACO2, RANBP2,
EXO1, HECTD1, SEPTIN7, EXOC4, LDHA, NCAPD2, RBM15, ZNF121, ROCK1, ITPRIP, NIBAN1, FKBP5, CHCHD2, DYNC1LI2, TPST2, NCOA3, SSR3, RAB11FIP1, AP2M1, NPM1, CHD1, STEAP1B, TSC22D2, KRT8, NOP58,
KIFC3, ADGRV1, PDLIM5, CRY1, PA2G4, LRIF1, CBL, ADAMTS3, PUM3, RHOH, DESI2, UTP4, BDP1, USP53, DOCK11, IPO7, MGAT5, CDIN1, TULP4, SLTM, NUP214, YES1, RPS5, MCM7, BCL2L1,
EIF5B, PTPRA, SZRD1, CELF2, FNDC3B, MLXIP, NMU, LYN, LRP8, TGFBR1, GIPC1, RPL23A, ADGRB3, IMMP2L, HSP90AA1, PRKDC, RCSD1, GOLPH3, CLASP2, YTHDF2, DNM2, STAT3, HSPA5, SERBP1, CEP290,
KIAA1958, ACTN4, ZYX, OLA1, PRPF40A, NPEPPS, FCHSD2, TNFAIP8, DIP2B, TTC7B, UBL4A, APLP2, PDIA6, ELOF1, CASS4, SRRM2, PDSS1, SEPTIN9, KDM3B, ITGB5, FTL, URB1, GRAP2, GFOD1, AAK1,
SMYD3, CLIC1, EIF3B, EIF3A, TAF15, INTS6, MDH2, WASL, MRTO4, DCTN4, IGF1, GABRG3, MRTFA, PAICS, FANCI, TAGLN2, ZRANB3, MVD, RIPK1, XRCC2, RAP1B, CEPT1, EIF3H, TIMP1, EIF4G1,
RPLP0, NUP107, LRRC8B, WTAP, BAZ1B, RBM14-RBM4, SEMA3A, GNPDA1, ATP2A3, HYCC2, RAD51B, ST6GAL1, KIF13A, PPP2R5A, BIRC6, IQGAP1, TNPO1, GBE1, SLC1A5, FSCN1, FBXL13, PPARGC1B, UBE3C, SNRPD2, E2F3,
RPL38, THRB, HNRNPR, BAIAP2L1, POLA1, SAMSN1, STAT5A, CEP83, SLC6A8, IGF2BP1, ADGRE2, EIF3I, GTF2IRD1, ALDH1A2, SLK, AMOTL1, LNPEP, NUP210, BUD23, FDPS, PTP4A2, LATS1, YDJC, AKAP8L, UBE2G2,
GCN1, LDLR, ZNF124, MCM4, VARS1, FNDC3A, UCHL5, YY1AP1, PRRC2B, CDC37, RFWD3, DCAKD, ABL1, FLNA, GAPDH, CTSC, KCNQ5, SSR1, ETV6, NDUFAF6, SRRM1, ARHGAP6, CMSS1, MRPS27, CCNY,
RSL1D1, TNFRSF10A, NAP1L1, ADIPOR2, MKNK2, PHTF2, SMARCC1, GTF2F2, TPR, KIF21A, ERI1, PPIG, MED13L, UBA6, SLC39A6, KCTD11, CNST, GMPR, DIAPH1, PTPN7, RCOR1, FOXJ3, HSP90AB1, RAB7A, EIF2B3,
SBF2, SCD, DKC1, HSPA9, KLHDC10, ARL15, ARHGAP24, MYO9B, GAB2, CAPZB, TIMM17A, CENPP, TSEN2, CHCHD3, ZC3H13, NRF1, TASP1, TNPO2, SIK3, MRPS18B, ELOVL5, HADHA, FAM168A, BICD1, ANKLE2

Gene set: K562 DASATINIB 10UM 24H
